Gene list: thioperamide-3055
Species: Homo sapiens
Database: Harmonizome dataset CMAP Signatures of Differentially Expressed Genes for Small Molecules
Set type: small molecule perturbation
Association: gene-small molecule associations by differential expression of gene following small molecule perturbation
Measurement: gene expression by microarray

Increased expression (98):
AAK1, ALDOB, ALK, ASAP3, ATP2B3, ATP9A, AURKA, BAZ2A, BMPR2, CACNA2D1, CC2D1A, CCDC181, CD209, CDC42EP2, CEP112, CHRNE, CLIP1, COL1A2, COL9A3, COLQ, CRABP2, CYB5A, CYLC1, CYLD, CYTH1,
DGKE, DMP1, DPEP2, DRD2, DUSP1, DUSP4, ELAC2, ENTPD5, EPHB2, F2R, FGF18, FSTL3, FUBP1, GABARAPL1, GSTT4, GUCY1A1, H2BC4, HCFC1, HCG4, HLA-DPA1, ICA1, ID3, IL2RA, IL36RN, ITGB6,
ITGB8, ITM2A, KAT8, KLC2, LINC02249, MAF, MCF2, MTUS1, MYL4, NCAM1, NCAPH2, NRAP, OAS1, PAX8, PCLO, PDE11A, PDE1C, PDK4, PKNOX1, PPP1R16B, PRDM9, PTHLH, PTPN13, PVT1, RGS9,
RPL10L, RUFY3, SEMA4F, SIGLEC1, SIM2, SLC22A7, SLC68A1, SLC7A8, SPEF1, SPTB, TACR1, TBX6, TLE2, TLX3, TMC7, TMT1A, TNFRSF10D, TNP2, TUBA4B, UGT2B17, WIZ, YBX2, ZNF440

Decreased expression (99):
ABL2, ALDOAP2, ALS2CL, ANKRD55, APOBEC2, ARAP3, ART1, ATAT1, BARX1, BGLAP, C4BPA, C6orf47, C8A, CASS4, CBLIF, CBR3, CBX7, CCDC186, CCDC198, CCDC71, CDKL1, CDY1, CST1, DGKG, DHRS9,
EEIG1, ERICH1, ERMAP, FKBP9, FMOD, GATA4, GLRA1, GNG4, GNL1, GZMK, H1-5, H2BC15, H3C8, HAMP, HOXD10, HROB, IFI30, IL3RA, KIAA0753, KIF17, KL, KRT31, LPAR3, LRP6, MEP1B,
MRNIP, MRPL44, MUC2, NBR2, NCS1, NFE2L3, NINJ1, OXTR, PARP16, PGPEP1, PNPLA3, PODXL2, PRAF2, RAB40A, RAPGEFL1, RARRES2, RCAN3, RHOB, RNF25, RPL23AP53, SEZ6L2, SGPP1, SLC17A2, SLC6A20, SLC9A1,
SPACA9, SPATA20, STAG3L4, STARD13, SYNDIG1, TBC1D19, TLR6, TMEM242, TNFRSF13B, TONSL, TRAF2, TRPC5, TRPS1, UCN, WDR25, ZNF155, ZNF219, ZNF385D, ZNF442, ZNF492, ZNF574, ZNF606, ZNF696, ZNHIT2
